# Htt Dependent Genes In Mouse MEFs GSE11139

Organism: Homo sapiens
Source: Enrichr library HDSigDB Human 2021
Set type: gene signatures collected for Huntington's disease research
Resource: https://www.hdinhd.org/

Genes (410):
NIPSNAP3B GDPGP1 ETV1 DMTF1 PPARGC1B MAGEB6B BCL6B LPCAT1 RBFOX2 GSTA3 LRRIQ1 PTPDC1 EMC8 PIN4 BCL3 USF2 DDX39B TACC1 H3C15 NTN4 TFPI KRTAP5-10 NFIB FCRL3 OR4A5
WTAP IFNA2 PXDC1 KDM4A FCRL5 GSTA2 CLK4 PIN1 PRL CETN3 SVIL VDAC2 OSTF1 RAB18 ARF5 IFNA21 MTDH RUNDC1 TBX6 DERL1 TASL VDAC3 TMEM50B MCOLN1 MAP3K7CL
ADAMTS8 GABARAPL2 CRISP3 SLC17A8 CYP21A2 OR2A25 GSTA1 FBXL14 DYNC1H1 TMEM45A SLURP2 WNK4 IFI27 DTNA LUC7L3 ADA RBX1 RAB11B TRAF6 FJX1 USP5 RAB11FIP2 ERAL1 ANKRD12 EIF1AX
MARCHF6 HSP90AB3P PCDHA10 HNRNPA1L2 LMNTD2 AZI2 IFNA8 NPRL3 ANKRD34B OTOP1 SAMM50 RGS10 ANGPT1 CLIP1 NOXO1 CNR1 CYLC1 NKRF CIDEA SPTBN1 JRK TPGS2 PHACTR1 BMP1 NXF2B
CYP21A1P TFAM H3C13 SLC2A2 ATP5F1B THSD7B PLN DISP1 H2AZ2 GDF1 HSP90AA4P NEURL1 SLC24A2 CLCN4 WDR13 SAP18 CACNA1F RNF125 TSPOAP1 CRTAP BCAN EIF1AY HNRNPA1 GSTA5 CFAP53
MAGEA4 CHST6 CYTH1 ZFYVE1 ITGB6 DAB2 KIF1B SREK1 CFD ARHGEF16 ATP8A2 MAX OPALIN IFNA14 MAPK6 CLK1 CYTH4 DTYMK MAGEA8 FAHD1 H3C14 BPIFA2 REV1 CXXC1 PACC1
CRYBB1 DENND6B ZWILCH RNF166 VCAN MAGEB1 FAM219B ZNF423 CEP192 ZMYND19 TRAPPC6B CSF1 PIEZO2 IFNA4 CCL21 SLC38A4 IFNA6 CSN3 SCML2 CDH23 COMMD10 MCM9 TNRC18 WDR35 RRP1
TMEM128 EED FXN ENTR1 KCTD18 CRISP2 MAGEA6 KRTAP5-7 MAP2K6 TSC22D2 HHIP BMPER IFNA5 GRIN3B MRPL4 H3C2 NMT2 HSP90AB1 CBX8 NIPSNAP3A CDC37 FAM133A RFX5 MAGEA10 DIAPH2
PKDCC MNDA FAM133B SNRPD1 CHST5 RAI1 MAGEA9 CD276 NIN FZD1 VCF1 SRP19 NXNL1 MX1 PRPS2 GMCL2 SDHA DNAJC8 AQP7 ATP6V1C1 WDR45B RPS6KA2 NXF2 IFNA16 OR6C3
SLC35A5 TBX19 SAXO6 EDEM1 SLC25A38 FAM227A MYO5B PSMA6 OR8U9 SLC27A2 GPX4 CABYR FBXO38 TRAM1 GMCL1 ZRSR2P1 TEX19 CDC34 RPLP2 FHIP2A OLFM1 IFNA7 AQP7B RPL27A TUBB
POLI GJB6 RASSF5 IFNA13 CREB3L3 MAGEB4 DPYSL2 AP3S1 LSM12 ARHGEF25 GNB1L CRH NCOA4 FBXW12 AMMECR1 SLC25A30 CACNA1G SHC1 RSPO3 GSX1 AQP7P3 PYHIN1 KIF15 TCF21 HYKK
LRRC25 CCDC184 ARMCX1 STK32B AS3MT PLD2 HAUS1 HNRNPA1L3 NOD1 RPTN CELF4 MAGEB6 TLR2 CCDC32 DVL3 BCL2L2 EREG KIF21A OR4A8 ZRSR2 BMP2K FKBP1B PIGM TM9SF3 FOXB2
IFNA10 ZNF276 HSP90AA1 CRISP1 EMILIN3 FECH SNU13 GJA8 MGAT4C MAGEA3 MS4A8 SLC7A4 PHLPP1 FYTTD1 PDGFB FCHSD1 APOB GALNT11 IFI27L2 IFNA1 LOX MAGEA9B BCS1L RDH16 MPZL1
KRTAP5-2 PDE6D GJA1 GPATCH8 BDKRB2 NME7 MX2 GDI2 ENTPD6 CDKN2A CDC42SE2 PCDHA11 UNC119B PLAAT3 ERN1 TCAP WARS1 GPC5 ISLR2 DLEU7 CDKL3 RGMA MAGEA11 ASPH USE1
RAD23A TUBGCP3 DCTN4 PDE1C PPP6R3 ERGIC3 CYP2J2 CCDC117 TBC1D21 NEURL3 IFNA17 MYOT RBFOX1 ATRX HSD17B1 PLPP5 GMPPA KCTD20 CDK2 WDR62 FAM161B EFHC2 PKD1L2 CDK16 KCNC3
MSL1 STOX1 TGFB2 MAN2C1 PRRC1 ITGA5 SIVA1 SLC66A3 GLG1 CACNB3 DAO DDX50 MTBP FKBP2 MAGEB2 TRIB1 CAP1 CD79A LAMP5 EEF1G EPC1 CYP1B1 OR8U1 CNN2 AIRE
MRPS18C PCNT TXNDC15 IFI27L1 PAK5 LUM KIAA1328 ABHD3 FOXA1 CPNE1

Study: GSE11139
